# FDX2

Organism: Homo sapiens
Source: Harmonizome dataset CM4AI KOLF21J CRISPRi Gene Perturbation Atlas
Set type: gene perturbation
Association: gene-gene perturbation associations by differential expression of gene A following perturbation of gene B
Measurement: gene expression by RNA-seq

Increased expression (204):
NXPE2, SDR9C7, RSPH6A, NDST4, MILR1, HES3, CYP4A11, CDKN2B, UCP3, CSTL1, CTRC, LILRA6, ITK, IRF4, GDA, IL12RB1, FPR2, KLHL34, COL19A1, TSSK4, FOXQ1, APOA2, GFAP, FNDC7, HBM,
NAA11, ATOH1, ATOH7, TAS2R19, MYO1A, OVCH1, TPPP, MAS1, FOXJ1, CCDC38, RSPO3, OPRL1, PHKG2, SLC23A1, SLC5A11, GCKR, SFTPB, BSX, PSCA, LVRN, SPMIP1, CCN6, GUCY1A1, H1-6, CAVIN2,
GBP3, AVPR1B, FAXDC2, VGLL1, RCVRN, CFAP157, ELOA2, FAM237A, NOTCH2NLB, LOC124906010, CTXND1, H2BC12L, MYMK, CIBAR2, CFAP206, CATSPERZ, MLN, TFF2, MYL10, PLEK2, INSRR, C1QL2, KLRF1, PDE1B, AWAT2,
C1orf162, LDHAL6B, SCN10A, FRK, WBP11, OR52E4, SPATA22, DYNLRB2, MLANA, RNF187, FAM107A, IL16, ASZ1, GDF9, OR8D4, NMUR1, ACTR1A, HSD17B13, C11orf91, DPRX, CTAGE4, KAZALD1, TBC1D10C, TMEM69, ADAM8,
F2RL3, EFCAB9, CEBPA, CEBPE, PDCD1, KRT15, PHOSPHO1, FBXO39, PCDHGB7, FNDC9, MYF6, EDN3, ZNF541, MRAS, C2CD4A, NUPR1, RGS8, CYP2D6, CLEC1A, OPTC, KCNA5, SMPD3, ZNF831, GOLGA8K, GOLGA8T,
LHX3, SLC6A20, DLX2, ISL1, HOPX, ANKS4B, KLK15, FBXO47, KLK7, OCM, ARL13A, TG, GNG3, OR6J1, STOML3, OXER1, GPR179, GGN, ATXN7L3B, SPDYE2B, XCR1, SPNS3, SMG8, ANPEP, NLRP9,
ICAM1, ERAP2, FGF3, PODN, HRG, NPR3, PSD2, MNX1, OR56A5, ADAM29, THEM5, CIB4, PIK3R6, ALOX15B, ACKR2, CYP2J2, MMP1, IFI16, TMIGD2, APOL1, ENOSF1, MAP4K1, PSMB2, CLDN12, SHD,
LINC02762, PDCL2, AP5S1, TMEM86B, FBL, ADGRV1, CMIP, ANKRD46, BMPR1B, SF3B4, PRPF38A, MIA3, FBXO9, MCC, TCEAL3, FRG1, PBX2, C10orf143, ZNF77, GPR107, KCNC3, CHEK2, SIPA1L3, IFI27L2, STK17B,
RBM42, GLS2, SPARCL1, TTF2

Decreased expression (135):
- TTC12 (tetratricopeptide repeat domain 12)
- CHRNA5 (cholinergic receptor nicotinic alpha 5 subunit)
- FMNL2 (formin like 2)
- ELF4 (E74 like ETS transcription factor 4)
- SPATA21 (spermatogenesis associated 21)
- LRBA (LPS responsive beige-like anchor protein)
- CNTN1 (contactin 1)
- ZNF124 (zinc finger protein 124)
- CLDN1 (claudin 1)
- GJD3 (gap junction protein delta 3)
- CTNS (cystinosin, lysosomal cystine transporter)
- FDXR (ferredoxin reductase)
- FZD8 (frizzled class receptor 8)
- VPS26A (VPS26 retromer complex component A)
- PLXNA2 (plexin A2)
- GALNT17 (polypeptide N-acetylgalactosaminyltransferase 17)
- SLC30A8 (solute carrier family 30 member 8)
- CLPSL2 (colipase like 2)
- LRCH3 (leucine rich repeats and calponin homology domain containing 3)
- UBN1 (ubinuclein 1)
- GBGT1 (globoside alpha-1,3-N-acetylgalactosaminyltransferase 1 (FORS blood group))
- NUTM2E (NUT family member 2E)
- ALKBH4 (alkB homolog 4, lysine demethylase)
- CR1 (complement C3b/C4b receptor 1 (Knops blood group))
- CLCN2 (chloride voltage-gated channel 2)
- CIBAR1 (CBY1 interacting BAR domain containing 1)
- C7orf25 (chromosome 7 open reading frame 25)
- GRID2 (glutamate ionotropic receptor delta type subunit 2)
- UBAP2 (ubiquitin associated protein 2)
- MRAP2 (melanocortin 2 receptor accessory protein 2)
- ZNF518A (zinc finger protein 518A)
- CEMIP2 (cell migration inducing hyaluronidase 2)
- CA8 (carbonic anhydrase 8 (inactive))
- HERC5 (HECT and RLD domain containing E3 ubiquitin protein ligase 5)
- USP11 (ubiquitin specific peptidase 11)
- TUBB6 (tubulin beta 6 class V)
- SLC6A16 (solute carrier family 6 member 16)
- PSPN (persephin)
- SLC16A6 (solute carrier family 16 member 6)
- OR2AT4 (olfactory receptor family 2 subfamily AT member 4)
- FAM221B (family with sequence similarity 221 member B)
- SYCP2 (synaptonemal complex protein 2)
- EEF1E1 (eukaryotic translation elongation factor 1 epsilon 1)
- ZNF618 (zinc finger protein 618)
- MPIG6B (megakaryocyte and platelet inhibitory receptor G6b)
- POM121L2 (POM121 transmembrane nucleoporin like 2)
- AIFM3 (AIF family member 3)
- PRRT1B (proline rich transmembrane protein 1B)
- SLC10A1 (solute carrier family 10 member 1)
- TLE6 (TLE family member 6, subcortical maternal complex member)
- SLC22A8 (solute carrier family 22 member 8)
- KLB (klotho beta)
- RASL10A (RAS like family 10 member A)
- SPAAR (small regulatory polypeptide of amino acid response)
- MAP3K7CL (MAP3K7 C-terminal like)
- GPR162 (G protein-coupled receptor 162)
- IL31RA (interleukin 31 receptor A)
- SPAM1 (sperm adhesion molecule 1)
- RASA4B (RAS p21 protein activator 4B)
- RASSF10 (Ras association domain family member 10)
- COMMD6 (COMM domain containing 6)
- TMEM176B (transmembrane protein 176B)
- VTI1B (vesicle transport through interaction with t-SNAREs 1B)
- CRYBA1 (crystallin beta A1)
- CD27 (CD27 molecule)
- GAB2 (GRB2 associated binding protein 2)
- GTF2F1 (general transcription factor IIF subunit 1)
- PCDHGA7 (protocadherin gamma subfamily A, 7)
- C17orf107 (chromosome 17 open reading frame 107)
- DOC2B (double C2 domain beta)
- SERPIND1 (serpin family D member 1)
- RIPPLY2 (ripply transcriptional repressor 2)
- TCEA3 (transcription elongation factor A3)
- SPEF1 (sperm flagellar and cilia associated 1)
- NEDD1 (NEDD1 gamma-tubulin ring complex targeting factor)
- PCDHGA1 (protocadherin gamma subfamily A, 1)
- EMILIN1 (elastin microfibril interfacer 1)
- PEBP4 (phosphatidylethanolamine binding protein 4)
- SMIM17 (small integral membrane protein 17)
- TREH (trehalase)
- CALHM2 (calcium homeostasis modulator family member 2)
- CDC20B (cell division cycle 20B)
- FNDC1 (fibronectin type III domain containing 1)
- POPDC2 (popeye domain cAMP effector 2)
- EXTL1 (exostosin like glycosyltransferase 1)
- SLC17A6 (solute carrier family 17 member 6)
- PLGLB2 (plasminogen like B2)
- MAPK11 (mitogen-activated protein kinase 11)
- C3orf49 (chromosome 3 open reading frame 49)
- CNBD2 (cyclic nucleotide binding domain containing 2)
- CFAP54 (cilia and flagella associated protein 54)
- MRC1 (mannose receptor C-type 1)
- CLCNKB (chloride voltage-gated channel Kb)
- FBXO11 (F-box protein 11)
- HACD4 (3-hydroxyacyl-CoA dehydratase 4)
- PPIL3 (peptidylprolyl isomerase like 3)
- KIF7 (kinesin family member 7)
- SMYD3 (SET and MYND domain containing 3)
- DCTN4 (dynactin subunit 4)
- PRMT9 (protein arginine methyltransferase 9)
- STOM (stomatin)
- CTDSPL (CTD small phosphatase like)
- GLA (galactosidase alpha)
- STAC2 (SH3 and cysteine rich domain 2)
- ZNF583 (zinc finger protein 583)
- GPX1 (glutathione peroxidase 1)
- ZNF491 (zinc finger protein 491)
- KMT2B (lysine methyltransferase 2B)
- TTC1 (tetratricopeptide repeat domain 1)
- PAK1 (p21 (RAC1) activated kinase 1)
- BIRC6 (baculoviral IAP repeat containing 6)
- TP53I11 (tumor protein p53 inducible protein 11)
- ANKRD61 (ankyrin repeat domain 61)
- FGFR1 (fibroblast growth factor receptor 1)
- ATP5MC3 (ATP synthase membrane subunit c locus 3)
- CRB3 (crumbs cell polarity complex component 3)
- AIF1 (allograft inflammatory factor 1)
- RELL1 (RELT like 1)
- KCNH6 (potassium voltage-gated channel subfamily H member 6)
- B3GNT4 (UDP-GlcNAc:betaGal beta-1,3-N-acetylglucosaminyltransferase 4)
- FCGR2A (Fc gamma receptor IIa)
- DRAXIN (dorsal inhibitory axon guidance protein)
- KCNN2 (potassium calcium-activated channel subfamily N member 2)
- EPHX1 (epoxide hydrolase 1)
- KAZN (kazrin, periplakin interacting protein)
- SYPL2 (synaptophysin like 2)
- PKP3 (plakophilin 3)
- SAPCD2 (suppressor APC domain containing 2)
- SDC1 (syndecan 1)
- SEC14L2 (SEC14 like lipid binding 2)
- FSIP1 (fibrous sheath interacting protein 1)
- BHLHE41 (basic helix-loop-helix family member e41)
- ZBTB12 (zinc finger and BTB domain containing 12)
- ARAP2 (ArfGAP with RhoGAP domain, ankyrin repeat and PH domain 2)
- GDPGP1 (GDP-D-glucose phosphorylase 1)
